Organism: Homo sapiens
Source: Harmonizome dataset DeepCoverMOA Drug Mechanisms of Action
Set type: drug perturbation
Association: gene-small molecule associations by differential expression of gene following small molecule perturbation
Measurement: protein expression by mass spectrometry

High expression (100):
APOB, SQLE, HMGCS1, NDFIP1, HMGCR, FDFT1, MSMO1, CD63, ZBTB38, IDI1, NDFIP2, UTP14C, HSP90AB4P, CYP51A1, PLPP2, SCD, PHLDB2, IFITM3, LAPTM4A, PCSK9, CSPP1, TTYH2, SERPINE1, TNFRSF21, NCOA4,
HSD17B7, STARD4, RUBCN, DHCR7, MVK, TM7SF3, DHCR24, CYP24A1, NEU1, RNF26, LDLR, KCNAB2, FAR1, SEC24D, LRP10, SLC38A12, LSS, ACAT2, F2RL1, NBR1, DNAJB9, MT2A, GJC1, PRKCH, GRAMD2B,
ABHD3, DOHH, MLF1, PAQR7, NPNT, TMEM40, PDGFC, FADS1, MCL1, EPB41L5, MCOLN1, DOCK10, SLC25A33, SARDH, TMEM106B, KANK3, ITM2C, ITM2B, SAYSD1, MT1X, ATXN1L, TAX1BP1, CREG1, LPIN1, DERPC,
SPATA13, SLC10A4, MVD, COBL, MT1L, ACSS2, FJX1, B4GALT5, SCARB1, TMX2, TSPAN5, ZNF600, TMEM41B, MT1E, SLC38A2, TSKU, RNF149, DNAH5, MFGE8, HSP90AB3P, IGSF8, FKBP14, MTUS2, ADCK5, ACYP2

Low expression (100):
- TTLL4 (tubulin tyrosine ligase like 4)
- SYTL2 (synaptotagmin like 2)
- COL17A1 (collagen type XVII alpha 1 chain)
- FANCF (FA complementation group F)
- TRPM7 (transient receptor potential cation channel subfamily M member 7)
- FBXW4 (F-box and WD repeat domain containing 4)
- OSCP1 (organic solute carrier partner 1)
- TMEM97 (transmembrane protein 97)
- ARG2 (arginase 2)
- SMPD1 (sphingomyelin phosphodiesterase 1)
- BCAM (basal cell adhesion molecule (Lutheran blood group))
- BCL2L12 (BCL2 like 12)
- ASAH1 (N-acylsphingosine amidohydrolase 1)
- SLC2A13 (solute carrier family 2 member 13)
- COL1A1 (collagen type I alpha 1 chain)
- SYNE4 (spectrin repeat containing nuclear envelope family member 4)
- TMC5 (transmembrane channel like 5)
- GAS2L1 (growth arrest specific 2 like 1)
- TRIM29 (tripartite motif containing 29)
- H3C1 (H3 clustered histone 1)
- TSPAN31 (tetraspanin 31)
- SELENOH (selenoprotein H)
- RNASE4 (ribonuclease A family member 4)
- HYAL2 (hyaluronidase 2)
- THAP9 (THAP domain containing 9)
- SLC19A2 (solute carrier family 19 member 2)
- ADGRL1 (adhesion G protein-coupled receptor L1)
- NEU3 (neuraminidase 3)
- AGAP1 (ArfGAP with GTPase domain, ankyrin repeat and PH domain 1)
- CERK (ceramide kinase)
- FGB (fibrinogen beta chain)
- CES2 (carboxylesterase 2)
- RASAL1 (RAS protein activator like 1)
- SEL1L3 (SEL1L family member 3)
- EIF4EBP1 (eukaryotic translation initiation factor 4E binding protein 1)
- ZMYND19 (zinc finger MYND-type containing 19)
- ZNF395 (zinc finger protein 395)
- CTSC (cathepsin C)
- ABHD17A (abhydrolase domain containing 17A, depalmitoylase)
- RPGR (retinitis pigmentosa GTPase regulator)
- DPP7 (dipeptidyl peptidase 7)
- PROS1 (protein S)
- EPC1 (enhancer of polycomb 1)
- CABLES2 (Cdk5 and Abl enzyme substrate 2)
- SP100 (SP100 nuclear body protein)
- CDKN3 (cyclin dependent kinase inhibitor 3)
- ABCA12 (ATP binding cassette subfamily A member 12)
- PXMP2 (peroxisomal membrane protein 2)
- ENO1 (enolase 1)
- PIP4P2 (phosphatidylinositol-4,5-bisphosphate 4-phosphatase 2)
- NDUFAB1 (NADH:ubiquinone oxidoreductase subunit AB1)
- LNX2 (ligand of numb-protein X 2)
- TP53 (tumor protein p53)
- TRO (trophinin)
- PNPLA2 (patatin like domain 2, triacylglycerol lipase)
- UBTD1 (ubiquitin domain containing 1)
- GM2A (ganglioside GM2 activator)
- FBXL15 (F-box and leucine rich repeat protein 15)
- CPA4 (carboxypeptidase A4)
- UNC13D (unc-13 homolog D)
- TOP1MT (DNA topoisomerase I mitochondrial)
- FAM162A (family with sequence similarity 162 member A)
- CLN5 (CLN5 lysosomal BMP synthase)
- ADIPOR1 (adiponectin receptor 1)
- NDUFA11 (NADH:ubiquinone oxidoreductase subunit A11)
- ADIRF (adipogenesis regulatory factor)
- PTPRD (protein tyrosine phosphatase receptor type D)
- MTFMT (mitochondrial methionyl-tRNA formyltransferase)
- KCTD18 (potassium channel tetramerization domain containing 18)
- RPL26 (ribosomal protein L26)
- H1-2 (H1.2 linker histone, cluster member)
- EGFL7 (EGF like domain multiple 7)
- WLS (Wnt ligand secretion mediator)
- BPNT2 (3'(2'), 5'-bisphosphate nucleotidase 2)
- ZNF564 (zinc finger protein 564)
- ALDOA (aldolase, fructose-bisphosphate A)
- TOMM5 (translocase of outer mitochondrial membrane 5)
- PGPEP1 (pyroglutamyl-peptidase I)
- ANKRD13D (ankyrin repeat domain 13D)
- ZNF354B (zinc finger protein 354B)
- PLIN2 (perilipin 2)
- ARSD (arylsulfatase D)
- DDX60 (DExD/H-box helicase 60)
- DENND4B (DENN domain containing 4B)
- TPGS2 (tubulin polyglutamylase complex subunit 2)
- TAPT1 (transmembrane anterior posterior transformation 1)
- TNFRSF6B (TNF receptor superfamily member 6b)
- ANGPTL4 (angiopoietin like 4)
- SLC2A3 (solute carrier family 2 member 3)
- COX19 (cytochrome c oxidase assembly factor COX19)
- COX7A2 (cytochrome c oxidase subunit 7A2)
- RIOK3 (RIO kinase 3)
- SLC25A26 (solute carrier family 25 member 26)
- PTMA (prothymosin alpha)
- MT-ATP6 (mitochondrially encoded ATP synthase 6)
- S100A6 (S100 calcium binding protein A6)
- DUS4L (dihydrouridine synthase 4 like)
- PET100 (PET100 cytochrome c oxidase chaperone)
- ARL6IP4 (ARF like GTPase 6 interacting protein 4)
- ARSK (arylsulfatase family member K)

Gene list: Raloxifene
A benzothiophene that has formula C28H27NO4S. (Chemical Entities of Biological Interest Ontology, CHEBI_8772)
Link: https://pubchem.ncbi.nlm.nih.gov/compound/5035
